# LJP008 PC3 24H-Y-27632-0.12

Organism: Homo sapiens
Source: Enrichr library LINCS L1000 Chem Pert
Set type: genes differentially expressed after treatment with a drug or compound
Resource: https://clue.io/

Up-regulated or higher (37):
- F13A1 (coagulation factor XIII A chain)
- COQ8A (coenzyme Q8A)
- MME (membrane metalloendopeptidase)
- PRSS2 (serine protease 2)
- COTL1 (coactosin like F-actin binding protein 1)
- HEY1 (hes related family bHLH transcription factor with YRPW motif 1)
- S100A10 (S100 calcium binding protein A10)
- MPPED2 (metallophosphoesterase domain containing 2)
- MARCKS (myristoylated alanine rich protein kinase C substrate)
- CDKN2C (cyclin dependent kinase inhibitor 2C)
- MTSS1 (MTSS I-BAR domain containing 1)
- FCGBP (Fc gamma binding protein)
- CHST2 (carbohydrate sulfotransferase 2)
- FOLR1 (folate receptor alpha)
- RGS10 (regulator of G protein signaling 10)
- SLC12A2 (solute carrier family 12 member 2)
- SNN (stannin)
- TUBB2B (tubulin beta 2B class IIb)
- ADAM28 (ADAM metallopeptidase domain 28)
- CCDC92 (coiled-coil domain containing 92)
- PGF (placental growth factor)
- ACTB (actin beta)
- GPRC5B (G protein-coupled receptor class C group 5 member B)
- EPB41L3 (erythrocyte membrane protein band 4.1 like 3)
- ZIC1 (Zic family zinc finger 1)
- TUBB2A (tubulin beta 2A class IIa)
- MMD (monocyte to macrophage differentiation associated)
- GPM6B (glycoprotein M6B)
- XYLT1 (xylosyltransferase 1)
- TXNIP (thioredoxin interacting protein)
- FUT8 (fucosyltransferase 8)
- TUSC3 (tumor suppressor candidate 3)
- PHLDA1 (pleckstrin homology like domain family A member 1)
- TWIST1 (twist family bHLH transcription factor 1)
- PPIF (peptidylprolyl isomerase F)
- PTX3 (pentraxin 3)
- ITGB1BP1 (integrin subunit beta 1 binding protein 1)

Down-regulated or lower (40):
- MEF2C (myocyte enhancer factor 2C)
- BEX1 (brain expressed X-linked 1)
- FGG (fibrinogen gamma chain)
- ENC1 (ectodermal-neural cortex 1)
- S100A9 (S100 calcium binding protein A9)
- SRPRA (SRP receptor subunit alpha)
- ZBTB35 (zinc finger and BTB domain containing 35)
- HOPX (HOP homeobox)
- AKR1C3 (aldo-keto reductase family 1 member C3)
- KIF5B (kinesin family member 5B)
- PTGDS (prostaglandin D2 synthase)
- YME1L1 (YME1 like 1 ATPase)
- SCGB1D2 (secretoglobin family 1D member 2)
- TPSAB1 (tryptase alpha/beta 1)
- CES1 (carboxylesterase 1)
- SIK1 (salt inducible kinase 1)
- IGFBP7 (insulin like growth factor binding protein 7)
- AMIGO2 (adhesion molecule with Ig like domain 2)
- PRPF18 (pre-mRNA processing factor 18)
- RFC5 (replication factor C subunit 5)
- WAC (WW domain containing adaptor with coiled-coil)
- MTPAP (mitochondrial poly(A) polymerase)
- KLK11 (kallikrein related peptidase 11)
- CA12 (carbonic anhydrase 12)
- TPSB2 (tryptase beta 2)
- GTPBP8 (GTP binding protein 8)
- ITGB1 (integrin subunit beta 1)
- PARD3 (par-3 family cell polarity regulator)
- HSPA14 (heat shock protein family A (Hsp70) member 14)
- LTF (lactotransferrin)
- MYCBP (MYC binding protein)
- ABI1 (abl interactor 1)
- EREG (epiregulin)
- SVIL (supervillin)
- CCN1 (cellular communication network factor 1)
- SERPINE1 (serpin family E member 1)
- CPA3 (carboxypeptidase A3)
- MSRB2 (methionine sulfoxide reductase B2)
- TENT4A (terminal nucleotidyltransferase 4A)
- CYB5A (cytochrome b5 type A)
